# CB-80-CK24_0.1uM

Organism: Homo sapiens
Source: Harmonizome dataset NIBR DRUG-seq U2OS MoA Box Gene Expression Profiles
Set type: drug perturbation
Association: gene-drug perturbation associations by differential expression of gene following drug perturbation
Measurement: gene expression by RNA-seq

Dose=0.1uM, F1174-1718 (Novartis, 704116)

Increased expression (29):
- MZT2B (mitotic spindle organizing protein 2B)
- PFN1 (profilin 1)
- MRPL13 (mitochondrial ribosomal protein L13)
- TAGLN2 (transgelin 2)
- AURKAIP1 (aurora kinase A interacting protein 1)
- CCDC85B (coiled-coil domain containing 85B)
- SERF2 (small EDRK-rich factor 2)
- EIF4EBP1 (eukaryotic translation initiation factor 4E binding protein 1)
- MZT2A (mitotic spindle organizing protein 2A)
- PPP1R14B (protein phosphatase 1 regulatory inhibitor subunit 14B)
- TNFRSF12A (TNF receptor superfamily member 12A)
- RPL41 (ribosomal protein L41)
- HCFC1R1 (host cell factor C1 regulator 1)
- OAZ1 (ornithine decarboxylase antizyme 1)
- TXNRD2 (thioredoxin reductase 2)
- CLIC1 (CLIC family member 1)
- GPX4 (glutathione peroxidase 4)
- NME4 (NME/NM23 nucleoside diphosphate kinase 4)
- GNB2 (G protein subunit beta 2)
- MT1E (metallothionein 1E)
- AKAP6 (A-kinase anchoring protein 6)
- RPS2 (ribosomal protein S2)
- RPL29 (ribosomal protein L29)
- RPS18 (ribosomal protein S18)
- CIAO2B (cytosolic iron-sulfur assembly component 2B)
- AP1S1 (adaptor related protein complex 1 subunit sigma 1)
- RHOC (ras homolog family member C)
- TBCB (tubulin folding cofactor B)
- TRMT112 (tRNA methyltransferase activator subunit 11-2)

Decreased expression (22):
RPL30, RPL34, TPM1, MAGED1, RPS17, RPS12, NPC2, SLC38A2, RPS27A, RPL11, RRM2, RNF11, RTCB, RPS29, TAF7, RPS23, RPS28, RPL27A, PCLAF, TP53INP1, SRP14, TTC1

Link: https://pubchem.ncbi.nlm.nih.gov/compound/704116
